BRD-A16820783_-666_PC3_6.0_h_10.0_um
Homo sapiens, Harmonizome dataset LINCS L1000 CMAP Signatures of Differentially Expressed Genes for Small Molecules

Set type: small molecule perturbation
Association: gene-small molecule associations by differential expression of gene following small molecule perturbation
Measurement: gene expression by L1000 assay

Increased expression (12):
ID1, PLCB4, TPD52, RGS2, MCAM, GMDS, HPCAL1, PCK1, DUSP4, F2RL1, ITGA6, KLF4

Decreased expression (1):
- PBX3 (PBX homeobox 3)
